Organism: Homo sapiens
Source: Enrichr library Kinase Perturbations from GEO
Set type: genes differentially expressed after knockdown, knockout, mutation or overexpression of the named gene
Resource: http://www.ncbi.nlm.nih.gov/geo/

Up-regulated or higher (300):
A2M, ACOXL, ADCY1, AGBL3, AGTR2, AKAP13, AKAP4, AKAP7, ALOX12, ALOX5, ANGPT2, ANKRD34C, ANKRD36BP2, ANKS1B, APLP1, APOBR, ARHGAP10, ARHGAP24, ARHGEF10, ASCC2, ASMT, ASPSCR1, ASTN1, ATF6, ATG2A,
ATP5F1A, ATP5MG, AVPI1, AVPR1A, B3GALT2, BMP5, BNIP1, BORCS6, BTG2-DT, CA5A, CACNG1, CALB1, CALCA, CCDC144A, CCDC71, CCL8, CCR2, CD200, CD22, CDH5, CDY1, CES1, CFAP45, CFAP68, CH25H,
CHRNB3, CLDN14, COL11A1, COL4A3, COLEC11, COX7A2L, CPA1, CRP, CSRP2, CXCL12, CYFIP1, CYP7B1, CYSLTR1, CYTIP, DEFA6, DGKB, DKFZP434A062, DKFZP434C153, DMRT1, DPEP2, DYRK1A, EDNRB, EI24, ELAPOR1, ENPEP,
EP300, EPS15L1, ERVH-6, ESR1, ESR2, FA2H, FBXO7, FCN2, FMO3, FN3K, FSCN2, FUT9, GIPR, GKN1, GLRA1, GLYAT, GNRHR, GON4L, GPR65, GRHPR, GRIK4, GRM6, GRM8, GUSBP3, GVINP1,
GYG2, GYPB, HAMP, HAO1, HAO2, HAS2, HERC2, HEY2, HGSNAT, HLA-DPA2, HLA-DPB1, HNF4G, HOXC13, HSPA6, HTR1B, IFNW1, IFT54, IGHM, IL10, IL17RA, INSL5, KBTBD11, KCNA1, KCNQ1, KDM4B,
KIF1A, KLHL23, LGI1, LILRP2, LINC00342, LINC00939, LINC01361, LMAN2L, LOC100294145, LOC100506571, LOC57399, LOC644450, LPL, LRRC19, LRRC61, LUZP1, MAGEB2, MAGEB4, MATN1, MATN3, MC3R, MCF2, ME3, MEOX2, MKRN3,
MPIG6B, MTMR7, MUC4, NAALAD2, NACA4P, NDNF, NDUFB4, NIT1, NOS2, NOS3, NOX4, NPAS3, NPHP1, NPHP4, NR5A2, NRDE2, NUDCD3, ODAD2, ODAM, OLAH, OLFML2B, OPHN1, OR11A1, OR51E2, OTULINL,
PAFAH1B1, PAX4, PAXIP1, PBRM1, PCDHB6, PCDHGA9, PCK1, PDE10A, PHF2, PHKA2, PHLPP1, PIK3CG, PILRA, PKD2L2, PLAGL2, PLCE1, PLCL2, PNMA2, PON1, PPP1R14D, PRKAG1, PRKAR2A, PRKCB, PROX1, PRR16,
PRUNE2, PTCD2, PTGDR2, PTGER3, PTGFR, PTPRS, RAB3GAP1, RABEP2, RAD21L1, RARS2, RASGRF1, RASGRP2, RASGRP3, RBFOX2, REPS1, RIPK2, RLBP1, RMND5B, RNF32, RPL18, RPL7, RPS10, RPS20, RPSA, RREB1,
RYR2, SCN11A, SCN3A, SCN9A, SEC14L3, SEPTIN4, SERHL2, SETD4, SGCA, SH3BP2, SHANK2, SI, SKIC8, SLAMF8, SLC14A1, SLC16A10, SLC2A10, SLC2A2, SLC31A2, SLC3A1, SLC6A2, SLC7A10, SLCO4C1, SMAD9, SNTA1,
SORCS3, SRPX2, ST8SIA3, STXBP5L, STYXL1, SUZ12P1, SYCE1L, SYP, SYTL2, TAAR3P, TBC1D22A, TBK1, TBX1, TCAP, TCTN3, TEX264, TFEC, TFR2, TK2, TKTL1, TLR7, TMEM121, TMEM176B, TMEM92-AS1, TMPRSS3,
TNFRSF11B, TPM3, TPMT, TRAPPC8, TRAT1, TRDN, TRPC4, TRPM3, TSPAN8, UFD1, USP22, VHL, XRCC6, ZAP70, ZC4H2, ZCWPW1, ZDHHC8BP, ZEB2, ZG16, ZNF460, ZNF629, ZNF669, ZNF80, ZNF81, ZSWIM1

Down-regulated or lower (300):
RPS15, CMA1, CYP2A7P1, TSEN34, TRIP12, CD244, FGFR4, ATP2B3, SATB2, ATF7IP, SUSD5, CLDN11, NDUFB2, PPP2CB, NPRL2, IFNA16, ADRB1, HFE, CRK, MYL2, GABRA5, HLA-DQB1, PSPN, CAMKK2, AGAP2,
HOXD1, HOXB6, MIF, LOC100130741, NR0B1, ZPR1P1, SERPINC1, AGPAT3, KCND3, RPH3AL, EVA1B, SLC22A4, UPF3A, ECE1, RPL13A, SLC25A36, MC4R, LINC01482, AMH, EFEMP2, LILRB4, OLIG2, LINC00115, USH2A, AQP8,
CYP27B1, CDC14A, RNPS1, SCGB1D1, H4C7, ROR2, GABRG3, TMPRSS5, CCND2, DNMT3A, TNFAIP6, L3MBTL1, ASIC3, NRXN2, SNW1, DGKG, BRF1, STMN2, ANK2, SCGB2A1, TYRP1, CHAD, RPS2, NDST4, POLR2G,
IGKV3-20, LDLRAD4, DUSP7, KRTAP4-7, MICA, CASP5, CHRNA10, MAGEA3, ESM1, LRP2BP, SLC2A8, SP2, COL14A1, TRIM45, ADAM12, HOXA2, MYH8, POTEKP, TMOD2, GNPTAB, OSGIN2, S100A1, ARSL, PCDHA5, TNFRSF9,
LOC202181, CYP2F1, ZNF674, AGPAT2, RPS17, GNAZ, EEF1A1, NOCT, MVP, FGFR1, INPP4A, PEG3, RAB3A, IL2, ALAS1, ITCH, URB1, EPPIN, PLP2, USP34, TUSC2, LIAS, GPR17, MAGEA5P, OXA1L,
SOX30, THSD4, FOXL2, DIP2A, MTNAP1, MTNR1A, HEPH, SCG3, CCR8, NSUN7, CREBZF, HRH2, PIP4K2B, XIAP, WNT2B, CEACAM5, SPART, LRRN2, NACA2, ZFAND5, FPR1, SLC4A5, VCL, PMS2P3, TAT,
CAMK2G, KLRC4, GRIK1, RPS6, MYBPH, PABPC4, CCL27, LINC00623, LOC100127886, PTPRO, MMP20, RAP1GAP, MLNR, TSC22D2, RFX1, CORIN, ARSD, IL37, XRCC2, NONO, KLHL41, CHKA, CD44, MAPKAPK5, TAAR5,
RBM19, CCND1, RIT2, ARF1, KCNK15, SLC4A4, PTK7, PADI4, MXD1, DYRK4, LOC93432, MAL, DGCR6L, ACTA2, CYP4F8, MRAS, STAT5B, TIE1, ZBTB44, GYS2, TGM4, HCN2, PRNP, PLA2G2F, ANXA2P1,
TUBB7P, MGC12488, PRB3, RPL17, ZNF117, TEDAR, COX8A, KCTD7, BMP10, FRMD4A, SLC30A6, APCS, RAD23A, RPS6KA6, ASPHD1, FOLH1B, SETD2, AFM, SS18, PRLR, COPS7A, TF, RPL41, ITGAX, CAPN9,
RPL3, EYA4, NADK, MPPED2, PDE4D, CLNS1A, TRPC5, PSMB6, SCRT1, RUNDC3B, TSPAN2, FLJ11292, ANXA2P3, BHMT2, ERGIC2, RABL6, PNN, TSPY1, SPR, MEF2D, DDO, FCRL2, CASC3, DDT, VPS53,
TBC1D30, GPRC5D, RUNX3, ZNF3, ENTPD1, COL6A1, PDGFRA, FABP7, LARGE1, PDXK, POMT2, PGP, NKRF, WDR45, HAS1, CITED1, LDHC, PAH, PLA2G5, ADH1A, RBMXL2, PAXBP1, MACO1, CYTH1, RBP4,
OAZ2, NPTX2, FGF9, F9, BFSP1, RIPPLY3, TRMT112, TRO, NEUROG2, ZZEF1, METTL3, CFAP44, DNAJC7, CD79A, PTGDR, EPHA7, KCTD2, GPR88, POLDIP3, GZMA, MPZL1, HLA-DOB, RPS15A, SMNP, TAF1D

Gene list: EPHA4_drugactivation_229_GSE26523
Study: GSE26523
